# CPC013 VCAP 6H-BRD-U68942961-10.0

Organism: Homo sapiens
Source: Enrichr library LINCS L1000 Chem Pert
Set type: genes differentially expressed after treatment with a drug or compound
Resource: https://clue.io/

Up-regulated or higher (32):
- ADCY9 (adenylate cyclase 9)
- ADCYAP1 (adenylate cyclase activating polypeptide 1)
- ANKRD10 (ankyrin repeat domain 10)
- APC (APC regulator of Wnt signaling pathway)
- ARHGAP28 (Rho GTPase activating protein 28)
- ARID1A (AT-rich interaction domain 1A)
- ATP6V0E1 (ATPase H+ transporting V0 subunit e1)
- BBX (BBX high mobility group box domain containing)
- BET1 (Bet1 golgi vesicular membrane trafficking protein)
- C5 (complement C5)
- C6orf62 (chromosome 6 open reading frame 62)
- CCNL2 (cyclin L2)
- CDC45 (cell division cycle 45)
- CEP135 (centrosomal protein 135)
- CHRDL1 (chordin like 1)
- CRISP1 (cysteine rich secretory protein 1)
- CRY2 (cryptochrome circadian regulator 2)
- EIF1AX (eukaryotic translation initiation factor 1A X-linked)
- ETS2 (ETS proto-oncogene 2, transcription factor)
- FBXO11 (F-box protein 11)
- GNB5 (G protein subunit beta 5)
- ITFG1 (integrin alpha FG-GAP repeat containing 1)
- ITPKA (inositol-trisphosphate 3-kinase A)
- LINC00588 (long independently transcribed non-coding RNA 588)
- NOTCH1 (notch receptor 1)
- OTUB1 (OTU deubiquitinase, ubiquitin aldehyde binding 1)
- OXCT1 (3-oxoacid CoA-transferase 1)
- PSMA7 (proteasome 20S subunit alpha 7)
- SASH3 (SAM and SH3 domain containing 3)
- SORBS3 (sorbin and SH3 domain containing 3)
- UBR5 (ubiquitin protein ligase E3 component n-recognin 5)
- ZNF10 (zinc finger protein 10)

Down-regulated or lower (37):
- ADCY1 (adenylate cyclase 1)
- AIMP1 (aminoacyl tRNA synthetase complex interacting multifunctional protein 1)
- AKAP10 (A-kinase anchoring protein 10)
- ALOX5AP (arachidonate 5-lipoxygenase activating protein)
- ANP32A (acidic nuclear phosphoprotein 32 family member A)
- APEH (acylaminoacyl-peptide hydrolase)
- BIRC3 (baculoviral IAP repeat containing 3)
- CCKAR (cholecystokinin A receptor)
- CFAP68 (cilia and flagella associated protein 68)
- CNMD (chondromodulin)
- CSGALNACT2 (chondroitin sulfate N-acetylgalactosaminyltransferase 2)
- DHRS2 (dehydrogenase/reductase 2)
- DPYSL4 (dihydropyrimidinase like 4)
- EED (embryonic ectoderm development)
- EPS8 (EGFR pathway substrate 8, signaling adaptor)
- FUBP1 (far upstream element binding protein 1)
- GGCX (gamma-glutamyl carboxylase)
- HTR3A (5-hydroxytryptamine receptor 3A)
- HYOU1 (hypoxia up-regulated 1)
- ICAM3 (intercellular adhesion molecule 3)
- IL16 (interleukin 16)
- IPO7 (importin 7)
- KCNH6 (potassium voltage-gated channel subfamily H member 6)
- KIT (KIT proto-oncogene, receptor tyrosine kinase)
- NALF2 (NALCN channel auxiliary factor 2)
- NRG1 (neuregulin 1)
- PRB1 (proline rich protein BstNI subfamily 1)
- PWP1 (PWP1 homolog, endonuclein)
- RFC5 (replication factor C subunit 5)
- RGS9 (regulator of G protein signaling 9)
- SLF2 (SMC5/6 complex localization factor 2)
- SMC3 (structural maintenance of chromosomes 3)
- TCF20 (transcription factor 20)
- TNFAIP8 (TNF alpha induced protein 8)
- WASHC3 (WASH complex subunit 3)
- YIPF1 (Yip1 domain family member 1)
- ZNF148 (zinc finger protein 148)
